# lobeline-6258

Organism: Homo sapiens
Source: Harmonizome dataset CMAP Signatures of Differentially Expressed Genes for Small Molecules
Set type: small molecule perturbation
Association: gene-small molecule associations by differential expression of gene following small molecule perturbation
Measurement: gene expression by microarray

Increased expression (99):
- AKAP9 (A-kinase anchoring protein 9)
- ALOXE3 (arachidonate epidermal lipoxygenase 3)
- ATG3 (autophagy related 3)
- BMP6 (bone morphogenetic protein 6)
- BSDC1 (BSD domain containing 1)
- BTD (biotinidase)
- CAMKMT (calmodulin-lysine N-methyltransferase)
- CASP9 (caspase 9)
- CAVIN1 (caveolae associated protein 1)
- CBX8 (chromobox 8)
- CCDC71 (coiled-coil domain containing 71)
- CCDC93 (CCC complex scaffolding subunit CCDC93)
- CLIC2 (CLIC family member 2)
- CLK1 (CDC like kinase 1)
- CMKLR2 (chemerin chemokine-like receptor 2)
- CUL4B (cullin 4B)
- CYP2R1 (cytochrome P450 family 2 subfamily R member 1)
- CYP3A4 (cytochrome P450 family 3 subfamily A member 4)
- CYTH1 (cytohesin 1)
- DNAJC17 (DnaJ heat shock protein family (Hsp40) member C17)
- DOK4 (docking protein 4)
- DRD2 (dopamine receptor D2)
- DYRK3 (dual specificity tyrosine phosphorylation regulated kinase 3)
- EFCAB11 (EF-hand calcium binding domain 11)
- EGFR (epidermal growth factor receptor)
- ELK4 (ETS transcription factor ELK4)
- F2RL2 (coagulation factor II thrombin receptor like 2)
- FAM13C (family with sequence similarity 13 member C)
- FAM169A (family with sequence similarity 169 member A)
- FBXL6 (F-box and leucine rich repeat protein 6)
- FCF1 (FCF1 rRNA-processing protein)
- FCMR (Fc mu receptor)
- FGF2 (fibroblast growth factor 2)
- FKBP8 (FKBP prolyl isomerase 8)
- FRK (fyn related Src family tyrosine kinase)
- FZD10 (frizzled class receptor 10)
- GOLIM4 (golgi integral membrane protein 4)
- HECW1 (HECT, C2 and WW domain containing E3 ubiquitin protein ligase 1)
- HFE (homeostatic iron regulator)
- HLA-DPA1 (major histocompatibility complex, class II, DP alpha 1)
- HLA-DQB1 (major histocompatibility complex, class II, DQ beta 1)
- HSPA1L (heat shock protein family A (Hsp70) member 1 like)
- IL33R (interleukin 33 receptor)
- JUNB (JunB proto-oncogene, AP-1 transcription factor subunit)
- KAT8 (lysine acetyltransferase 8)
- KCNN4 (potassium calcium-activated channel subfamily N member 4)
- KLF6 (KLF transcription factor 6)
- LDB1 (LIM domain binding 1)
- LIN7A (lin-7 cell polarity scaffold A)
- MAP2K5 (mitogen-activated protein kinase kinase 5)
- MAPK13 (mitogen-activated protein kinase 13)
- MET (MET proto-oncogene, receptor tyrosine kinase)
- MID1 (midline 1)
- MID2 (midline 2)
- MLLT3 (MLLT3 super elongation complex subunit)
- MTMR1 (myotubularin related protein 1)
- MXD3 (MAX dimerization protein 3)
- MYOF (myoferlin)
- NAAA (N-acylethanolamine acid amidase)
- NADK (NAD kinase)
- NF2 (NF2, moesin-ezrin-radixin like (MERLIN) tumor suppressor)
- NIPAL2 (NIPA like domain containing 2)
- NMT2 (N-myristoyltransferase 2)
- NPEPPS (aminopeptidase puromycin sensitive)
- ODAD2 (outer dynein arm docking complex subunit 2)
- PATZ1 (POZ/BTB and AT hook containing zinc finger 1)
- PAX5 (paired box 5)
- PGAP1 (post-GPI attachment to proteins inositol deacylase 1)
- PHC1 (polyhomeotic homolog 1)
- PIK3R2 (phosphoinositide-3-kinase regulatory subunit 2)
- PIP4K2B (phosphatidylinositol-5-phosphate 4-kinase type 2 beta)
- PLCB1 (phospholipase C beta 1)
- PMS2P3 (PMS1 homolog 2, mismatch repair system component pseudogene 3)
- QKI (QKI, KH domain containing RNA binding)
- RIN2 (Ras and Rab interactor 2)
- RNF19B (ring finger protein 19B)
- ROCK2 (Rho associated coiled-coil containing protein kinase 2)
- RPLP2 (ribosomal protein lateral stalk subunit P2)
- SEMA4F (ssemaphorin 4F)
- SFXN3 (sideroflexin 3)
- SIX1 (SIX homeobox 1)
- SOWAHC (sosondowah ankyrin repeat domain family member C)
- SP1 (Sp1 transcription factor)
- SPPL2B (signal peptide peptidase like 2B)
- STRN (striatin)
- SUGP1 (SURP and G-patch domain containing 1)
- SVIL (supervillin)
- SYN2 (synapsin II)
- TMT1A (thiol methyltransferase 1A)
- TNFAIP1 (TNF alpha induced protein 1)
- TRPV1 (transient receptor potential cation channel subfamily V member 1)
- UPF3A (UPF3A regulator of nonsense mediated mRNA decay)
- USB1 (U6 snRNA biogenesis phosphodiesterase 1)
- USP34 (ubiquitin specific peptidase 34)
- UTRN (utrophin)
- VPS37C (VPS37C subunit of ESCRT-I)
- WDR25 (WD repeat domain 25)
- WDR62 (WD repeat domain 62)
- ZKSCAN1 (zinc finger with KRAB and SCAN domains 1)

Decreased expression (98):
- ABHD14A (abhydrolase domain containing 14A)
- ZNF280D (zinc finger protein 280D)
- CNR2 (cannabinoid receptor 2)
- COX6A2 (cytochrome c oxidase subunit 6A2)
- ETHE1 (ETHE1 persulfide dioxygenase)
- S100A4 (S100 calcium binding protein A4)
- SLC35C1 (solute carrier family 35 member C1)
- RASSF1 (Ras association domain family member 1)
- RCOR3 (REST corepressor 3)
- XRCC3 (X-ray repair cross complementing 3)
- VN1R1 (vomeronasal 1 receptor 1)
- SMA4
- KPTN (kaptin, actin binding protein)
- TRMU (tRNA mitochondrial 2-thiouridylase)
- ZNF552 (zinc finger protein 552)
- IL2 (interleukin 2)
- CERK (ceramide kinase)
- GTPBP2 (GTP binding protein 2)
- POMT2 (protein O-mannosyltransferase 2)
- AEN (apoptosis enhancing nuclease)
- TPST1 (tyrosylprotein sulfotransferase 1)
- APBB3 (amyloid beta precursor protein binding family B member 3)
- MED15 (mediator complex subunit 15)
- PHLPP1 (PH domain and leucine rich repeat protein phosphatase 1)
- PGP (phosphoglycolate phosphatase)
- ADGRE5 (adhesion G protein-coupled receptor E5)
- SLC66A2 (solute carrier family 66 member 2)
- RECQL4 (RecQ like helicase 4)
- ERN2 (endoplasmic reticulum to nucleus signaling 2)
- CNPY3 (canopy FGF signaling regulator 3)
- XAB2 (XPA binding protein 2)
- CGREF1 (cell growth regulator with EF-hand domain 1)
- MUL1 (mitochondrial E3 ubiquitin protein ligase 1)
- VASH1 (vasohibin 1)
- IFT81 (intraflagellar transport 81)
- BBC3 (BCL2 binding component 3)
- H2AC17 (H2A clustered histone 17)
- XRCC2 (X-ray repair cross complementing 2)
- SDF2 (stromal cell derived factor 2)
- SND1-IT1 (SND1 intronic transcript 1)
- AMDHD2 (amidohydrolase domain containing 2)
- TAOK1 (TAO kinase 1)
- GID4 (GID complex subunit 4 homolog)
- ARHGAP45 (Rho GTPase activating protein 45)
- SLC12A7 (solute carrier family 12 member 7)
- USP20 (ubiquitin specific peptidase 20)
- ENTPD5 (ectonucleoside triphosphate diphosphohydrolase 5)
- SLC17A5 (solute carrier family 17 member 5)
- KDM5C (lysine demethylase 5C)
- STARD5 (StAR related lipid transfer domain containing 5)
- SCGB2A2 (secretoglobin family 2A member 2)
- SEMA4D (semaphorin 4D)
- LYRM9 (LYR motif containing 9)
- ZNF442 (zinc finger protein 442)
- PMCH (pro-melanin concentrating hormone)
- HIRA (histone cell cycle regulator)
- VEGFC (vascular endothelial growth factor C)
- MRPL52 (mitochondrial ribosomal protein L52)
- SLC67A1 (solute carrier family 67 member 1)
- NPIPB15 (nuclear pore complex interacting protein family member B15)
- UAP1L1 (UDP-N-acetylglucosamine pyrophosphorylase 1 like 1)
- CEP72 (centrosomal protein 72)
- KLHL21 (kelch like family member 21)
- PTPN13 (protein tyrosine phosphatase non-receptor type 13)
- FLRT3 (fibronectin leucine rich transmembrane protein 3)
- LRP3 (LDL receptor related protein 3)
- TAGLN (transgelin)
- LAMA3 (laminin subunit alpha 3)
- VCPIP1 (valosin containing protein interacting protein 1)
- NUP62CL (nucleoporin 62 C-terminal like)
- SMPDL3B (sphingomyelin phosphodiesterase acid like 3B)
- PTPRU (protein tyrosine phosphatase receptor type U)
- CCDC25 (coiled-coil domain containing 25)
- PDE12 (phosphodiesterase 12)
- IGSF1 (immunoglobulin superfamily member 1)
- LNPEP (leucyl and cystinyl aminopeptidase)
- IL15RA (interleukin 15 receptor subunit alpha)
- BMP15 (bone morphogenetic protein 15)
- DUSP8 (dual specificity phosphatase 8)
- SPIDR (scaffold protein involved in DNA repair)
- MYL5 (myosin light chain 5)
- GLI3 (GLI family zinc finger 3)
- IRF6 (interferon regulatory factor 6)
- SLC12A9 (solute carrier family 12 member 9)
- FBXO46 (F-box protein 46)
- RNF39 (ring finger protein 39)
- BTF3P12 (basic transcription factor 3 pseudogene 12)
- ZNF571 (zinc finger protein 571)
- INO80D (INO80 complex subunit D)
- GNB1L (G protein subunit beta 1 like)
- MRM1 (mitochondrial rRNA methyltransferase 1)
- F3 (coagulation factor III, tissue factor)
- DRC8 (dynein regulatory complex subunit 8)
- ZNF219 (zinc finger protein 219)
- ACTL8 (actin like 8)
- WLS (Wnt ligand secretion mediator)
- CPPED1 (calcineurin like phosphoesterase domain containing 1)
- PRPH (peripherin)
